ERBB3_knockdown_65_GSE19921
Homo sapiens, Enrichr library Kinase Perturbations from GEO

Study: GSE19921
Set type: genes differentially expressed after knockdown, knockout, mutation or overexpression of the named gene
Resource: http://www.ncbi.nlm.nih.gov/geo/

Up-regulated or higher (300):
ABHD12 ACP6 ACSL3 ACTA1 ACTB ACTC1 ACTG1 ACTG2 ADAM9 ADCY4 ADGRG6 ADH5 ADNP AHR AKAP13 AKAP6 ALS2 ANAPC16 ANKLE2 ANKRD10 ANKRD50 ANO6 ANXA2 AP1G2 AP3S2
APLP2 ARFGEF1 ARHGAP29 ARID5B ARL5C ARLN ARPC3 ASAP1 ATF1 ATP2C1 BACH1 BCAS1 BICD1 BLTP1 BTAF1 BZW2 C5orf15 CALD1 CAP1 CARMIL1 CBX6 CCDC90B CCN1 CCNG2 CCNL2
CCNT1 CCT8 CD164 CD2BP2 CD58 CDC42 CDC50A CDH3 CDK10 CDKL5 CDS2 CDX2 CERK CHKA CLCN3 CLDN4 CLEC2D CLIP1 CLPX COMMD5 COPS5 COQ7 CREBZF CROT CTNNA1
CTSV CYFIP1 DBNL DDOST DENND5A DGKA DONSON DPM1 DPY19L4 DRAM1 DUSP1 DUSP2 EED EFNA1 EFTUD2 EIF3F ELF1 ELF5 EPB41L5 EPCAM ERAP1 ERBIN ERP29 ESCO1 ETFA
EXOC1 FAF2 FAM241A FAR2 FBH1 FEM1B FEZ2 FUNDC2 FUT8 GAB1 GABPA GALNT15 GJC1 GRAMD4 GRB7 GRN GSR H1-0 HERC4 HES1 HLA-DQB2 HLA-DRA HLA-F HMGN1 HNRNPA0
HSD17B7P2 HSPA13 HSPB1 ICE2 IFITM1 INPP4B INSIG2 INTS14 INTS8 KANSL1L KIAA1217 KIAA2013 KIDINS220 KLHDC2 KLK13 KLK7 KRABD5 KRT31 LAMTOR3 LATS2 LIMA1 LMCD1 LMO4 LOC100132147 LOC644936
LRBA LRRC1 MARCKSL1 MAT2A MATN2 MED17 MET MOCS1 MOSMO MPZL2 MRPL50 MT1X MTA3 MVP MX1 MYCBP2 MYEF2 MYL12B MYO1B MYOF NANOS1 NCOA3 NPC1 OAT ORAI3
OSBPL9 PABIR2 PABPC1 PABPN1 PANK3 PARP9 PAXBP1 PCDHB5 PDE8A PNISR POLE4 PPP3CA PRKCA PRSS8 PSMB8 PSMD8 PSME2 PTEN PTPRK QARS RAB5A RAB9A RABGEF1 RAD23B RAP2B
RCC1L RGL2 RHOB RHOBTB1 RIPK4 RNF114 RNF19A RNF207 ROBO1 RPL13AP3 RTN3 SAFB SC5D SDC4 SDF2 SDHAF2 SEC22B SEMA4C SENP8 SERPINH1 SETD5 SGMS1 SHOC2 SHTN1 SINHCAF
SKIL SLC35A1 SLC5A6 SLC6A9 SLTM SMAD1 SMARCA5 SNUPN SON SPIN1 SPTSSB SRGAP1 SRSF4 STAT1 STK38L STX4 SULF1 SUPT7L SUZ12 SYNCRIP TACSTD2 TAP2 TAPBP TAX1BP3 TBCEL
TESK2 THUMPD1 TIA1 TM7SF2 TMEM123 TMEM131L TMEM161B TMEM165 TMEM184C TMEM43 TMSB4X TMTC3 TNFRSF12A TOP2B TOR1B TPT1 TRIM24 TRIP10 TSLIG2 TSLIG3B TSPAN31 TTC14 TTC17 TTC3 TXNRD1
U2AF1 UBE2I UBE3A UQCC1 UQCR10 USP53 VGLL4 VPS13C VPS33B VPS39 VPS52 WBP4 XPR1 YWHAZ ZBTB10 ZDHHC17 ZDHHC7 ZFAS1 ZFHX3 ZMYM2 ZNF121 ZNF329 ZNF714 ZNF880 ZYX

Down-regulated or lower (300):
NSL1 CPT2 PNPO NDUFS1 KCNJ14 PWP1 NOL10 MFSD6 GTF3C2 LDLRAD3 DSN1 TMEM134 SUPT16H RABEP1 PHF5A CINP CDV3 POLR1G WRNIP1 MAP3K1 IRX3 MSX2 METTL25B CNIH1 FLVCR1
PFKP UBE2S MBTPS1 EIF2A RIOX2 BUD13 PRKCE TFB2M RFC2 KRT23 NPR3 XBP1 PRIM1 SLC25A20 ATOX1 UAP1 MPHOSPH10 NELFCD LINC02907 CBX5 RPLP0 MKKS ETNK2 PAK1 ASH2L
SDR16C5 PPP1CC SLC7A1 ZWINT SUGP1 CBLL1 WDR20 EIF3I PA2G4 NLE1 PRPF4 ARPC5 GPN3 PPP4R2 ATL3 PDHA1 POLE3 MORC4 ANAPC7 POLA2 C1QTNF12 TLCD4 YBX3 COPS8 VAV3
MRPL37 PDE12 YY1AP1 LCMT1 C19orf48P ABCA3 CAPRIN1 KIAA0040 FIP1L1 SCFD1 PRDX3 CENPU SIRT2 AURKB ZC3H14 CDCA4 RFC5 RBL1 MARCHF7 IARS1 TFAP2A H2AC8 GLO1 LAS1L NUF2
CAP2 TMED8 MAD2L1 ADIPOR1 PDHB UBE4A CHD1L NUDT1 PARL ASAP2 ATP5MC2 POLR2A CDCA8 UCHL5 KPNA2 POLE2 DTL PFKFB2 MYDGF MDH1 DTD1 POLB BHLHE40 RPL23A NDUFA11
RPL3 PMPCA ZNF778 UBAP2L ANAPC5 PIP5K1A FHL2 OGFOD1 RPL14 ARFIP2 CPSF2 PDPR MAP4 CASZ1 KCTD6 GPHN HCCS PXK BPNT1 TRMT5 SASS6 ACO2 TEX30 TBC1D25 DRAP1
MTHFD2 DLAT FBXO31 PRDX4 SNRNP70 EIF2AK1 FH PGR STRAP PHKA1 COASY TUBA1B MICOS10 GOLGA7 TXLNG SUDS3 PEBP1 CLMB CAMSAP2 MRFAP1 FBXO28 JMJD8 FARSB FBXO5 SMARCA2
UBE2V2 UBE2T MRPL12 RPL39L DNAJC4 ACOT1 STIP1 MRPS16 RPL12 CLASP2 RRM1 MGP RPP14 EHD1 FLAD1 CCT6A PARVG EXOSC2 ERBB3 RFC3 SWAP70 NBL1 NUP58 EIF1AX CDKN2C
OTULIN LPAL2 MAP6D1 LTAP1 CD59 EPS15L1 TBC1D30 C9orf78 ACOT4 DSCAML1 WARS1 SERTAD4 CHCHD6 NSUN2 FAM50B ELOVL7 MTRR PPP4R4 COQ6 MRPL4 ABHD14B EEF2 ATP5MC1 JPH1 LRRCC1
DPAGT1 MTFR2 STAM RPL13 RAPGEFL1 POLD2 TRIP13 TBC1D9B GRHPR CKS1B SUCLA2 HASPIN WWC3 CSAG1 G3BP1 RHNO1 NDUFA10 SNRPC KRT19 ILF2 PRMT6 HSPA4L CYP2R1 TBCD ERH
BYSL NIPAL3 MRPL18 ENO1 KIRREL1 RACGAP1 MMAA PGP DUSP5 PIK3CB KLF11 GLYR1 SNX5 IL6ST AKR7A2P1 OLFM1 THAP4 ARHGEF28 RPS26 EIF2S3 DNAJA3 ETFB PRKAA2 TUBB FEN1
PRC1 PARP2 DAO TOMM70 TOPBP1 CNTNAP2 AKR7A2 SQSTM1 GOT1 USP14 ARNT LDHB NDUFV1 PITPNA DHTKD1 BNIPL LMNA NGDN IMP4 ALG9 SETD6 NFIA RB1 FBXO30 GBA1
